Organism: Homo sapiens
Source: Enrichr library LINCS L1000 Chem Pert Consensus Sigs
Set type: genes differentially expressed after treatment with a drug or compound
Resource: https://maayanlab.cloud/sigcom-lincs/#/Download

Up-regulated or higher (246):
ABCA12, ABCC3, ABHD4, ACAT2, ACLY, ACO1, ACSF2, ACSL3, ADCY9, AK4, AKR1C1, AKR1C2, AKR1C3, ALDH3B2, ALDH8A1, ALDOC, ALOX5, AMACR, AMMECR1, ANKRD10, AOX1, AQP3, ARL6IP1, ARMCX1, ASCL1,
ASPN, ASS1, AZGP1, BAZ2B, BLNK, BRIP1, C1S, C2CD5, CARHSP1, CCNG2, CD46, CD79A, CDC25B, CDH1, CDIPT, CDK14, CDK5RAP3, CFB, CHRDL1, CITED2, CLCA2, CLIC4, CLTC, COCH, COMP,
CPA3, CRABP2, CST3, CST6, CXCL1, CXCL12, CXCL14, CXCL6, CYB5A, CYP1B1, CYP24A1, CYP51A1, DAB2, DBI, DCP2, DDIT4, DHCR24, DHCR7, DIO1, DNAJC12, DPYS, DPYSL2, EBP, ECM1, EFR3A,
ELOVL4, ELOVL6, ENPEP, EPHX1, ERG28, FABP7, FADS1, FADS2, FASN, FBXO11, FDFT1, FDPS, FGB, FGF13, FGFBP1, FGG, FOXJ3, FOXO4, FST, FZD2, FZD5, FZD7, G6PD, GAL, GALNT6,
GATA3, GNPDA1, GOLGA8A, GOLT1B, GREM1, GRN, GULP1, HAL, HMGB3, HMGCR, HMGCS1, HNRNPA1, HPGD, HSD17B7, IDH1, IDI1, IGFBP4, IL17RB, INSIG1, INSR, IRS2, IRX5, ISCU, JUND, JUP,
KCNJ16, KCTD3, KIF23, LDLR, LEPR, LGR4, LIMCH1, LRP2, LSS, LUC7L3, MAF, MAFB, ME1, MFAP5, MREG, MSMO1, MSRB1, MVD, MYO1B, MYO6, NEU1, NFATC3, NLGN1, NPC1, NPC2,
NPTX2, NPY1R, NRCAM, NRIP1, NSDHL, OPN3, ORAI3, PAH, PANK3, PAX5, PDZK1, PDZK1IP1, PEG10, PHF20, PLAAT3, PLEKHA5, PLSCR4, PNMA2, PNPLA3, PPL, PRR13, PTER, PTPN13, PYCARD, QPCT,
QPRT, RAP2A, RBPMS, RDH11, RFC5, RND3, RNF167, RPS6KA1, RSRP1, RYBP, SC5D, SCD, SCG3, SCGB2A2, SCNN1A, SDCBP, SERF2, SH3BGRL, SHMT1, SLC1A1, SLC25A1, SLC25A13, SLC2A6, SLC30A1, SLC35E2B,
SLC38A2, SLC39A8, SLC46A3, SLC9A6, SLCO4C1, SMPDL3A, SQLE, SRD5A1, SREBF1, SSR4, STK26, SULT1C2, SYNGR2, TBC1D9, TFPI, TIMP1, TLE1, TM7SF2, TMBIM6, TMEM41B, TMEM97, TMT1A, TNFRSF11B, TNS3, TOB1,
TOM1L1, TP53I11, TPBG, TPCN1, TPP1, TPSAB1, TPSB2, TRIB2, TRIB3, TRIM37, TTC39A, TTK, TUBD1, UGT2B28, UGT2B4, VAMP7, WASF1, WASHC4, WWOX, ZBTB18, ZMYM2

Down-regulated or lower (250):
GPR183, CADM1, SH3BGR, C1QBP, C1QB, FABP5, APOL1, OXA1L, ADSL, RTN1, GOLIM4, EIF1AY, MMP12, RTCA, SLA, PLA2G2A, AIM2, TAGLN3, G3BP1, RRS1, HNRNPM, RCN2, PHLDA1, ELAVL1, MCL1,
CCDC86, VSIG4, ZEB1, LSM7, GPR171, C2CD2, GBP1, RTP4, CXCL10, ITM2A, ADAM19, DIRAS3, KLF4, CD69, COPS4, SELL, SELENOW, VWF, SMYD2, PRKCQ, FOSB, IFI16, KLF5, DUSP1, FCGBP,
AKAP8, XPNPEP1, CD8A, ETHE1, SRC, WDR1, SRGN, CYP4B1, STEAP1, PTPRN2, ATG3, HIGD1A, MFNG, MAPK1IP1L, REXO2, NID2, CYTIP, DDX21, ME2, MAGEA3, CXCL8, TSPAN5, SCD5, EGR2, LSM5,
SPHK1, SLN, RGCC, CAVIN1, C4BPA, IFT57, CD93, CSE1L, CXCL11, HMGA1, ITGB7, GIMAP4, PSMD2, MEIS2, PDE8B, DUSP12, NFU1, PRF1, CD163, CLNS1A, ICAM2, BTBD1, MT1M, RELB, MT1F,
EGR1, SSBP1, FAM107A, UCK2, PYCR1, ANP32B, PKIA, OSGEP, TP53I3, BTG3, CXCL9, SIM2, GPA33, FAM171A1, PPID, ANXA3, CCT6A, SLAMF8, S100A2, CLC, RGS10, RCAN1, MAFF, LAMP5, HEY1,
APOO, TMEM158, SDC2, MECOM, FGL2, PLAC8, GYG1, CCL2, TMEM204, TCTA, PTS, C1QA, OLFM4, PRDX4, RGS1, PSMA1, ITGA6, CLTB, TMPRSS4, HLA-DRA, RBM3, NFKB1, KDM5D, CNOT4, CSRP1,
LYZ, NELL2, FPR3, RPS4Y1, CXCL13, CFAP298, HLA-DRB1, FILIP1L, ERAP2, ZSCAN18, COL6A3, PSMC3, RGS4, GIMAP5, DNAJB1, DLC1, CD14, DKK4, IDO1, ADAMDEC1, STXBP6, BCAS2, HOXB7, RBP1, KLF6,
ITGA5, CD48, TCF21, PNO1, NR4A2, PFKP, RAP1GDS1, RRP12, EMP1, TSPAN8, CCT2, SNRPE, MBD1, SIK1, GMPR, USP16, COL3A1, HLA-DQA1, NFKBIB, RIOX2, SNAI2, FLNC, CDK2AP1, APOL3, KRT5,
DPH2, TEK, A2M, PIGP, EIF5A, PTDSS1, FDX1, PFDN2, PTPN7, PPP1R14B, CASP7, MBD2, PEG3, PWP2, F2RL1, TCP1, CSGALNACT1, ACSL5, PEA15, G0S2, EIF3M, GIMAP6, NID1, HBB, DAPK1,
FES, CHMP3, ZNF586, TAGLN2, SERPINE1, FCER1G, UBE2E3, GMFG, ENG, GPX2, MAGEA6, PDE4D, DDX3Y, ID3, PRMT5, SNRPD1, HOXB2, TJP2, CD38, TPM4, ADAM28, SIRT3, PPP1R13B, ID1, TPGS2

Gene list: L-733060
